Organism: Homo sapiens
Source: Enrichr library LINCS L1000 Chem Pert
Set type: genes differentially expressed after treatment with a drug or compound
Resource: https://clue.io/

Up-regulated or higher (50):
MPDZ, TPP1, MARCKS, CTSO, OLFM4, RGS5, RIN2, CLC, TXNIP, AXL, TMEM230, WT1, HERC5, PTGDS, STON1, SPAG4, CXCL13, MAGED1, TNFSF10, BNIP3L, LAPTM5, LGALS3BP, IFI27, UGT2B17, CCNG2,
CSF2RB, CST3, SLC26A2, AOX1, AKAP8L, RAC2, VCAN, GSPT2, COL4A5, GOLGA8A, GOLGA8B, PTHLH, SRSF6, RARRES2, GNAI1, IFI6, DEGS1, H1-2, TUBA1A, TBC1D9, COQ8A, PDGFD, IGFBP7, GRN, BPTF

Down-regulated or lower (65):
AKR1B10, APOBEC3B, ASNS, ATAD2, ATF3, AUTS2, BACE2, BIRC5, CAST, CBS, CCL20, CCNB1IP1, CCND2, CDC6, CEACAM6, CEP55, CHAC1, CLIC4, CXCL5, CXCL8, DDIT4, DLGAP5, E2F2, EBP, EIF4EBP1,
FABP5, FOXM1, GALNT12, GARS1, GBP1, GDF15, IGL, IL1RN, IMPA2, KIF20A, LRRC17, MAL, MELK, MOCOS, MPZL2, MTHFD2, MYBL2, MYO1B, NQO1, PBK, PCK2, PHGDH, PHLDA2, PRC1, RACGAP1,
RFC2, RNF128, RRP12, SCEL, SERPINB1, SHMT2, SLC7A11, STC2, TACSTD2, TAGLN2, TGFBI, UBE2S, VAV3, VSNL1, WARS1

Set: LJP006 LNCAP 24H-sirolimus-0.12
